AZD-7648_SW480
Homo sapiens, Harmonizome dataset Tahoe Therapeutics Tahoe 100M Perturbation Atlas

AZD-7648 perturbation in SW480 cell line (Tahoe Therapeutics)

Set type: drug perturbation
Association: gene-drug perturbation associations by differential expression of gene following drug perturbation
Measurement: gene expression by RNA-seq

Increased expression (100):
- NKD1 (NKD inhibitor of Wnt signaling pathway 1)
- HSP90AA1 (heat shock protein 90 alpha family class A member 1)
- RPS6 (ribosomal protein S6)
- RPS3 (ribosomal protein S3)
- ITPR2 (inositol 1,4,5-trisphosphate receptor type 2)
- HSP90AB1 (heat shock protein 90 alpha family class B member 1)
- HNRNPA2B1 (heterogeneous nuclear ribonucleoprotein A2/B1)
- ROBO2 (roundabout guidance receptor 2)
- LOC102724023 (glutamine amidotransferase class 1 domain containing 3B)
- RPS12 (ribosomal protein S12)
- NPM1 (nucleophosmin 1)
- DSPP (dentin sialophosphoprotein)
- TNS3 (tensin 3)
- RPL26 (ribosomal protein L26)
- SYT1 (synaptotagmin 1)
- HSPA8 (heat shock protein family A (Hsp70) member 8)
- PTMA (prothymosin alpha)
- LMO7 (LIM domain 7)
- EIF4G2 (eukaryotic translation initiation factor 4 gamma 2)
- PTPN14 (protein tyrosine phosphatase non-receptor type 14)
- PRRC2C (proline rich coiled-coil 2C)
- EIF3A (eukaryotic translation initiation factor 3 subunit A)
- CDK6 (cyclin dependent kinase 6)
- EZR (ezrin)
- RPS8 (ribosomal protein S8)
- ENO1 (enolase 1)
- CENPF (centromere protein F)
- WWOX (WW domain containing oxidoreductase)
- HNRNPU (heterogeneous nuclear ribonucleoprotein U)
- DNAJC5 (DnaJ heat shock protein family (Hsp40) member C5)
- SET (SET nuclear proto-oncogene)
- MYH9 (myosin heavy chain 9)
- NFAT5 (nuclear factor of activated T cells 5)
- MACC1 (MET transcriptional regulator MACC1)
- LDHA (lactate dehydrogenase A)
- SRRM2 (serine/arginine repetitive matrix 2)
- SPATA13 (spermatogenesis associated 13)
- SLC2A3 (solute carrier family 2 member 3)
- YBX1 (Y-box binding protein 1)
- RPS2 (ribosomal protein S2)
- BCLAF1 (BCL2 associated transcription factor 1)
- DST (dystonin)
- MYCBP2 (MYC binding protein 2)
- RACK1 (receptor for activated C kinase 1)
- RPL36 (ribosomal protein L36)
- KTN1 (kinectin 1)
- MKI67 (marker of proliferation Ki-67)
- HNRNPA1 (heterogeneous nuclear ribonucleoprotein A1)
- RPL18 (ribosomal protein L18)
- RPL19 (ribosomal protein L19)
- MAN1A1 (mannosidase alpha class 1A member 1)
- SOX9 (SRY-box transcription factor 9)
- NAP1L1 (nucleosome assembly protein 1 like 1)
- EEF1G (eukaryotic translation elongation factor 1 gamma)
- CBX3 (chromobox 3)
- NCEH1 (neutral cholesterol ester hydrolase 1)
- RPS4X (ribosomal protein S4 X-linked)
- RPL7 (ribosomal protein L7)
- ROBO1 (roundabout guidance receptor 1)
- RPL37A (ribosomal protein L37a)
- ZBTB20 (zinc finger and BTB domain containing 20)
- EIF2AK1 (eukaryotic translation initiation factor 2 alpha kinase 1)
- BMP5 (bone morphogenetic protein 5)
- TIPARP (TCDD inducible poly(ADP-ribose) polymerase)
- RPL37 (ribosomal protein L37)
- AKAP9 (A-kinase anchoring protein 9)
- RPL32 (ribosomal protein L32)
- PCM1 (pericentriolar material 1)
- PNN (pinin, desmosome associated protein)
- AXIN2 (axin 2)
- HSPD1 (heat shock protein family D (Hsp60) member 1)
- SMC1A (structural maintenance of chromosomes 1A)
- AHRR (aryl hydrocarbon receptor repressor)
- TMEM123 (transmembrane protein 123)
- TPI1 (triosephosphate isomerase 1)
- PCDH9 (protocadherin 9)
- RPL5 (ribosomal protein L5)
- CALM1 (calmodulin 1)
- PCBP2 (poly(rC) binding protein 2)
- SON (SON DNA and RNA binding protein)
- TBC1D8 (TBC1 domain family member 8)
- PRPF40A (pre-mRNA processing factor 40A)
- STK38L (serine/threonine kinase 38 like)
- RSL1D1 (ribosomal L1 domain containing 1)
- RPL14 (ribosomal protein L14)
- GOLGB1 (golgin B1)
- RUNX1 (RUNX family transcription factor 1)
- LRP6 (LDL receptor related protein 6)
- SNTB1 (syntrophin beta 1)
- YWHAE (tyrosine 3-monooxygenase/tryptophan 5-monooxygenase activation protein epsilon)
- TTC3 (tetratricopeptide repeat domain 3)
- BDP1 (BDP1 general transcription factor IIIB subunit)
- SPTBN1 (spectrin beta, non-erythrocytic 1)
- TPM3 (tropomyosin 3)
- YAP1 (Yes1 associated transcriptional regulator)
- KIZ (kizuna centrosomal protein)
- VCL (vinculin)
- SCAF11 (SR-related CTD associated factor 11)
- SERINC5 (serine incorporator 5)
- CALM2 (calmodulin 2)

Decreased expression (100):
- TPT1 (tumor protein, translationally-controlled 1)
- NAV2 (neuron navigator 2)
- SDK1 (sidekick cell adhesion molecule 1)
- ANO1 (anoctamin 1)
- PTPRN2 (protein tyrosine phosphatase receptor type N2)
- HMGA1 (high mobility group AT-hook 1)
- PPFIBP1 (PPFIB scaffold protein 1)
- RPLP1 (ribosomal protein lateral stalk subunit P1)
- FTL (ferritin light chain)
- RPS24 (ribosomal protein S24)
- HSPA5 (heat shock protein family A (Hsp70) member 5)
- TMSB10 (thymosin beta 10)
- KRT18 (keratin 18)
- VDAC1 (voltage dependent anion channel 1)
- CCND1 (cyclin D1)
- RBP1 (retinol binding protein 1)
- MRPS6 (mitochondrial ribosomal protein S6)
- ANXA2 (annexin A2)
- BACE2 (beta-secretase 2)
- ITGB4 (integrin subunit beta 4)
- KRT8 (keratin 8)
- NDRG1 (N-myc downstream regulated 1)
- ANKRD10 (ankyrin repeat domain 10)
- FLNB (filamin B)
- PHLDA1 (pleckstrin homology like domain family A member 1)
- INTS6 (integrator complex subunit 6)
- ESYT2 (extended synaptotagmin 2)
- ERO1A (endoplasmic reticulum oxidoreductase 1 alpha)
- COG5 (component of oligomeric golgi complex 5)
- USP34 (ubiquitin specific peptidase 34)
- POLR2A (RNA polymerase II subunit A)
- PDGFA (platelet derived growth factor subunit A)
- S100A10 (S100 calcium binding protein A10)
- GAPDH (glyceraldehyde-3-phosphate dehydrogenase)
- AGAP1 (ArfGAP with GTPase domain, ankyrin repeat and PH domain 1)
- BIRC6 (baculoviral IAP repeat containing 6)
- RPS25 (ribosomal protein S25)
- DOCK9 (dedicator of cytokinesis 9)
- GNAS (GNAS complex locus)
- TIMP2 (TIMP metallopeptidase inhibitor 2)
- DIAPH3 (diaphanous related formin 3)
- ARF4 (ARF GTPase 4)
- KDM3A (lysine demethylase 3A)
- FTH1 (ferritin heavy chain 1)
- LRCH1 (leucine rich repeats and calponin homology domain containing 1)
- NTSR1 (neurotensin receptor 1)
- IGF2 (insulin like growth factor 2)
- ZNF207 (zinc finger protein 207)
- SLC25A36 (solute carrier family 25 member 36)
- RASA3 (RAS p21 protein activator 3)
- GTF2IRD1 (GTF2I repeat domain containing 1)
- PLEC (plectin)
- ANLN (anillin, actin binding protein)
- CDH13 (cadherin 13)
- KDM4B (lysine demethylase 4B)
- RHEB (Ras homolog, mTORC1 binding)
- TFRC (transferrin receptor)
- CDK8 (cyclin dependent kinase 8)
- SEC31A (SEC31 homolog A, COPII component)
- DLG1 (discs large MAGUK scaffold protein 1)
- GNB1 (G protein subunit beta 1)
- RPL28 (ribosomal protein L28)
- ZMYM2 (zinc finger MYM-type containing 2)
- CCDC138 (coiled-coil domain containing 138)
- RREB1 (ras responsive element binding protein 1)
- CADM1 (cell adhesion molecule 1)
- PTPRJ (protein tyrosine phosphatase receptor type J)
- RPL7A (ribosomal protein L7a)
- CDKAL1 (CDKAL1 threonylcarbamoyladenosine tRNA methylthiotransferase)
- RPL35A (ribosomal protein L35a)
- RPL27A (ribosomal protein L27a)
- MKLN1 (muskelin 1)
- HM13 (histocompatibility minor 13)
- SKAP1 (src kinase associated phosphoprotein 1)
- RPL36A (ribosomal protein L36a)
- TPM4 (tropomyosin 4)
- MYO1D (myosin ID)
- RPL31 (ribosomal protein L31)
- MARK3 (microtubule affinity regulating kinase 3)
- SLC5A3 (solute carrier family 5 member 3)
- CBFA2T2 (CBFA2/RUNX1 partner transcriptional co-repressor 2)
- SLC16A3 (solute carrier family 16 member 3)
- OSBPL3 (oxysterol binding protein like 3)
- P4HB (prolyl 4-hydroxylase subunit beta)
- SQSTM1 (sequestosome 1)
- PIK3C2A (phosphatidylinositol-4-phosphate 3-kinase catalytic subunit type 2 alpha)
- SPDYA (speedy/RINGO cell cycle regulator family member A)
- SERPINE1 (serpin family E member 1)
- ATP1B3 (ATPase Na+/K+ transporting subunit beta 3)
- S100A2 (S100 calcium binding protein A2)
- INSIG2 (insulin induced gene 2)
- COPB2 (coat protein complex I subunit beta 2)
- UGCG (UDP-glucose ceramide glucosyltransferase)
- ZCCHC7 (zinc finger CCHC-type containing 7)
- FRMD5 (FERM domain containing 5)
- LAMA5 (laminin subunit alpha 5)
- UBE2V1 (ubiquitin conjugating enzyme E2 V1)
- TRPC4AP (transient receptor potential cation channel subfamily C member 4 associated protein)
- IER3 (immediate early response 3)
- LRRC8A (leucine rich repeat containing 8 VRAC subunit A)
